Screen Isoginkgetin Blocks Elongation GSE86857 27
Homo sapiens, Enrichr library RNAseq Automatic GEO Signatures Human

Study: GSE86857
Set type: genes differentially expressed between conditions of a GEO RNA-seq study

Up-regulated or higher (250):
VIM SLC25A5 RPS29 TUBB EIF4H MTPN FTH1 ACTB HSPE1 STOML2 RPS12 UBB CLIC4 TMSB4X RPS10 MYL6 GHITM PTP4A2 LGALS1 TMA7 COL5A1 CCNA2 BTF3 RPL6 RPL36
PERP RPS23 PSMB3 KRT17 PPIA STMN1 CAPZA1 FN1 XRCC5 RPS9 BSG ANXA5 STOM RPL8 RPS5 CLIC1 ZPR1 TLN1 NQO1 SF3B1 FTL SPINK6 RPS7 MYO10 RPL41P2
H3-3B PRDX1 H1-5 MYL12B RAI14 TAGLN2 CKS2 H2AC12 UBA52 ACTG1 BTBD9 TMED2 CCT5 EEF1A1 TAGLN ATP5PB RPL37 NME2 UBC TGFBI S100A6 OAZ1 YBX1 ARPC4 PGAM1
TUBA4A RPL39 SURF4 RPS24 OXCT1 RPL19 CHCHD2 ATP5MC2 PEBP1 CDKN2A ANXA2 TPM2 ANXA1 XRCC6 PRDX5 H2BC11 TCP1 RPL29 GALNT1 CD47 UQCRQ RPS14 TMEM167A TOMM5 PSMA7
ALCAM CMPK1 GLO1 CLTA ITGAV VCP TUBA1B HMGB1 RPS17 CAV1 RPS21 VDAC1 DNAJA1 RPL31 EIF5A TPM3 CTNNA1 C1QBP LAMP1 GNG12 RPL27 PHB1 RPS15 CD24 PXDN
MSN TPM4 ST13 RPS19 RPL30 HSPB1 COX8A ARF4 WDR1 EIF3I H3-3A RPS4X EZR FBN1 TARS1 RPS15A GOLPH3 FOLR1 RPS27 ENO1 EIF3E GAPDH RPS25 TPI1 RPL37A
PLLP ARPP19 NPR3 SEMA3C BASP1 PLS3 H2AZ1 YWHAZ ACTR3 FSTL1 RPL7 H2AC20 MYL12A IL6ST ARL6IP1 NDUFS5 FSCN1 COX6A1 PGRMC1 H1-2 CD59 TXNDC5 FLNA COL4A1 SINHCAFP3
FAU RPL9P8 GDI2 RPS6 PRKAR1A P4HB H4C3 H3C7 LRRC59 RARS1 PTTG1 EEF1G RHOA PFN1 CFL1 HINT1 H3C13 COXFA4 RPL24 CALD1 PSAP RPS27A HLA-B ITGB1 VMA21
RPL26 RPL35 RPL11 RPL15 KDELR2 UQCRH EIF1AX CNBP CYCS ARF1 ATP5F1E ACTN4 MORF4L2 SRP9 B2M CSDE1 PPP1CB RPS26 PTMA H4C11 ATP5MF H3C2 HSPD1 TMBIM6 CDC42
YWHAQ ATP6V0E1 S100A4 SNRPD2 NPM1 MIF DSTN COL4A2 TPM1 CAP1 LDHB RPL34 YWHAE CALM2 TXN NUCKS1 TMSB10 H2BC17 HDLBP CTNNB1 SUB1 LDHA CD63 SUMO1 PPIB

Down-regulated or lower (250):
ABCC2, AC010970.2, ACTL10, ACVR2B, ADAMTS1, ADCY9, ADGRE2, ADM, AFG3L1P, AJM1, ANGEL1, ANK3, AP000347.2, ARID3A, ARID5B, ARRDC1, ASPSCR1, ASS1, ATG16L2, ATXN2, ATXN3, AUP1, B3GNT7, BEST1, BORCS8,
BRD4, BRF1, C15orf40, C19orf48P, CBS, CCDC169, CCDC9B, CCNL1, CCZ1B, CDC5L, CELSR2, CFAP54, CHD7, CHERP, CLDN11, CLK3, COX7C, CPNE7, CSAD, CSKMT, CTC1, CUL9, DBP, DDX39B, DGCR8,
DKC1, DKK1, DNAJB12, DNASE1, EIF1AXP1, EIF4A1, EIF4A2, EML2, ENKD1, EP400, ESRP2, FAM120C, FANCA, FASTKD4, FSD2, GAREM2, GJC1, GLRX5, GNL3, GPRC5A, GRAMD1B, GRAMD4P3, HECTD4, HERC2P3, HINT3,
HLA-DQA1, HNRNPH3, HSPA8, JAM3, KAT7, KCNAB2, KDM2B, KDM6A, KLLN, KMT2D, LINC03040, LRRC37A, LRRC37A4P, LRRK1, LTO1, MAN2A2, MAP1LC3B, MCMDC2, MICA, MORN1, MOV10, MST1, MST1R, MT-CO1, MT-CYB,
MT-ND1, MT-ND2, MT-ND3, MT-ND4, MT-ND4L, MT-ND5, MT-ND6, MTATP6P1, MTND1P23, MTND2P28, MTND4P12, MTND5P11, MYPN, MZF1, NAV3, NBPF9, NCALD, NEDD4, NEUROD2, NFKBIA, NKTR, NOP53, NOP56, NPC1, NSRP1,
ODF2L, PCCA, PCNT, PCNX3, PCSK6, PDE10A, PFAS, PHB2, PLEKHA6, POLH, POLR2J3, POM121C, PPM1N, PPRC1, PRDM15, PRSS12, PRTG, PTCH2, PUM2, RAB26, RABGGTB, RACK1, RAD51D, RANBP1, RASEF,
RBMX, RGS16, RHOF, RIMKLB, RMND5B, RNF207, RP11-10O17.1, RP11-47I22.4, RP11-488L18.4, RPL10, RPL13, RPL13A, RPL17, RPL18A, RPL21, RPL22L1, RPL23, RPL23A, RPL27A, RPL3, RPL32, RPL4, RPL5, RPL7A, RPLP2,
RPS11, RPS13, RPS2, RPS20, RPS3A, RPS8, RPSA, SACK1A, SCYL3, SDHAP1, SEMA3B, SGK1, SH3GLB2, SHF, SHISA9, SIAE, SLC12A3, SLC25A45, SLC27A3, SLC29A2, SMG1P1, SMG1P4, SNHG32, SNHG33, SPATA17,
SPIRE2, SPPL2B, SRGAP1, SRSF5, SSBP2, STAG3L2, STK11, SUZ12P1, TAF1D, TBX3, TFAP2A, TICRR, TMC5, TMEM107, TMEM184A, TMEM214, TMEM42, TNPO2, TPCN1, TPT1, TRMT5, TSPAN14, TSPAN8, TTC19, TTI2,
TYSND1, USP4, USP49, USP8, VEGFA, VMP1, WDPCP, WDR6, WDR73, WDR74, WFIKKN1, ZBTB25, ZDHHC23, ZFP36L2, ZMYM2, ZNF133, ZNF333, ZNF347, ZNF354B, ZNF397, ZNF432, ZNF638, ZNF740, ZNF75A, ZNG1C
